Organism: Homo sapiens
Source: Enrichr library LINCS L1000 Chem Pert
Set type: genes differentially expressed after treatment with a drug or compound
Resource: https://clue.io/

Up-regulated or higher (68):
ABCF2, ABI2, ACO2, ADAMTS7, ADH5, AK2, AMDHD2, APOBEC3A, APOBEC3B, APOC4, AQP1, ARHGAP28, ASGR2, ATP2C1, BCLAF1, BCR, BLK, BRCA2, C11orf71, C5, CACNG4, CACNG5, CCDC59, CCKAR, CCL25,
CD47, CLCNKB, CLDN7, COLQ, CST8, DDX19A, DERA, DHRS12, DHRS7, DLEC1, DNAH3, DNAJC15, DRD1, DUT, EMC7, FBXL12, FDFT1, FRZB, G6PC2, GPR107, GYPA, HDC, HEMK1, ICMT, INTS9,
ITPKA, KAT8, KIF1B, KIF2C, KIF5C, KXD1, PDIA5, PHKB, RAB11FIP2, RAC2, RFC2, S100A13, UBQLN2, ZNF783, ZNF79, ZNHIT2, ZNHIT3, ZNHIT6

Down-regulated or lower (56):
- DTNB (dystrobrevin beta)
- FGFR3 (fibroblast growth factor receptor 3)
- OLFML2B (olfactomedin like 2B)
- SLC35F2 (solute carrier family 35 member F2)
- NR2E3 (nuclear receptor subfamily 2 group E member 3)
- CD164 (CD164 molecule)
- PDIA6 (protein disulfide isomerase family A member 6)
- REEP4 (receptor accessory protein 4)
- AOX1 (aldehyde oxidase 1)
- DPY19L2P2 (DPY19L2 pseudogene 2)
- CTDP1 (CTD phosphatase 1)
- PPIC (peptidylprolyl isomerase C)
- SCP2 (sterol carrier protein 2)
- HFE (homeostatic iron regulator)
- BAD (BCL2 associated agonist of cell death)
- FKBP1A (FKBP prolyl isomerase 1A)
- ITGA2B (integrin subunit alpha 2b)
- COPS8 (COP9 signalosome subunit 8)
- COPS7B (COP9 signalosome subunit 7B)
- PKLR (pyruvate kinase L/R)
- DPF2 (double PHD fingers 2)
- SYNRG (synergin gamma)
- CCZ1 (CCZ1 vacuolar protein trafficking and biogenesis associated)
- ABCF2 (ATP binding cassette subfamily F member 2)
- IGFBP2 (insulin like growth factor binding protein 2)
- NRXN2 (neurexin 2)
- DNAJC4 (DnaJ heat shock protein family (Hsp40) member C4)
- DHRS2 (dehydrogenase/reductase 2)
- NMRK1 (nicotinamide riboside kinase 1)
- DNAH17 (dynein axonemal heavy chain 17)
- COMMD8 (COMM domain containing 8)
- C1orf56 (chromosome 1 open reading frame 56)
- EML3 (EMAP like 3)
- PVALB (parvalbumin)
- PPIB (peptidylprolyl isomerase B)
- IGFBP1 (insulin like growth factor binding protein 1)
- LAMB4 (laminin subunit beta 4)
- ACTB (actin beta)
- ALDH1A3 (aldehyde dehydrogenase 1 family member A3)
- SKIC2 (SKI2 subunit of superkiller complex)
- INTS3 (integrator complex subunit 3)
- PPID (peptidylprolyl isomerase D)
- ARF6 (ARF GTPase 6)
- CENPC (centromere protein C)
- PVR (PVR cell adhesion molecule)
- HSPG2 (heparan sulfate proteoglycan 2)
- IVD (isovaleryl-CoA dehydrogenase)
- MLN (motilin)
- KIFBP (kinesin family binding protein)
- LHCGR (luteinizing hormone/choriogonadotropin receptor)
- ZFAND5 (zinc finger AN1-type containing 5)
- ABHD6 (abhydrolase domain containing 6, acylglycerol lipase)
- ITCH (itchy E3 ubiquitin protein ligase)
- KCND3 (potassium voltage-gated channel subfamily D member 3)
- AHCYL2 (adenosylhomocysteinase like 2)
- GYG2 (glycogenin 2)

Gene list: CPC006 RMGI 6H-ro 28-1675 ?-160.0
